# Fkbps discussed aspects key review, PMC6290070 (Table1)

Organism: Homo sapiens
Source: Enrichr library Table Mining of CRISPR Studies
Set type: hits from tables of published CRISPR screens

Genes (10):
AIPL1, FKBP10, FKBP11, FKBP14, FKBP1A, FKBP1B, FKBP2, FKBP3, FKBP4, FKBP5

Study: PMC6290070
